CPC006 PC3 6H-ski ii-40.0
Homo sapiens, Enrichr library LINCS L1000 Chem Pert

Set type: genes differentially expressed after treatment with a drug or compound
Resource: https://clue.io/

Up-regulated or higher (46):
- BLOC1S1 (biogenesis of lysosomal organelles complex 1 subunit 1)
- DTL (denticleless E3 ubiquitin protein ligase adapter)
- IFNA2 (interferon alpha 2)
- C1orf56 (chromosome 1 open reading frame 56)
- C2CD5 (C2 calcium dependent domain containing 5)
- ADCYAP1 (adenylate cyclase activating polypeptide 1)
- CPNE6 (copine 6)
- BMP1 (bone morphogenetic protein 1)
- CDHR1 (cadherin related family member 1)
- CRTC3 (CREB regulated transcription coactivator 3)
- ADRA1A (adrenoceptor alpha 1A)
- CRYGA (crystallin gamma A)
- HOOK1 (hook microtubule tethering protein 1)
- ATP2B2 (ATPase plasma membrane Ca2+ transporting 2)
- CTBP2 (C-terminal binding protein 2)
- CASKIN2 (CASK interacting protein 2)
- CRYGC (crystallin gamma C)
- CASP1 (caspase 1)
- MNAT1 (MNAT1 component of CDK activating kinase)
- BMAL1 (basic helix-loop-helix ARNT like 1)
- ADCY2 (adenylate cyclase 2)
- RPA2 (replication protein A2)
- CNTN1 (contactin 1)
- SMC1A (structural maintenance of chromosomes 1A)
- CAT (catalase)
- CDH3 (cadherin 3)
- HSD17B11 (hydroxysteroid 17-beta dehydrogenase 11)
- CRY2 (cryptochrome circadian regulator 2)
- C5 (complement C5)
- PTK2B (protein tyrosine kinase 2 beta)
- APEH (acylaminoacyl-peptide hydrolase)
- INVS (inversin)
- ALDH18A1 (aldehyde dehydrogenase 18 family member A1)
- CBLL1 (Cbl proto-oncogene like 1)
- EDA (ectodysplasin A)
- GYS1 (glycogen synthase 1)
- CFH (complement factor H)
- ERLIN1 (ER lipid raft associated 1)
- ADH5 (alcohol dehydrogenase 5 (class III), chi polypeptide)
- UBE2C (ubiquitin conjugating enzyme E2 C)
- CRYGB (crystallin gamma B)
- RNF34 (ring finger protein 34)
- CCL25 (C-C motif chemokine ligand 25)
- NOS3 (nitric oxide synthase 3)
- CLCNKB (chloride voltage-gated channel Kb)
- AAK1 (AP2 associated kinase 1)

Down-regulated or lower (21):
ACSBG1, ALOX5AP, API5, ARPP19, ATP5MJ, CHD7, CHRNG, DAXX, DCAF11, DLEC1, ECPAS, FDFT1, HBS1L, HMOX1, ITIH4, LINC01565, LSR, NPR2, PLSCR1, PPWD1, PUM2
